CTSC
Homo sapiens, Enrichr library LINCS L1000 CRISPR KO Consensus Sigs

Set type: genes differentially expressed after knockdown, knockout, mutation or overexpression of the named gene
Resource: https://maayanlab.cloud/sigcom-lincs/#/Download

Up-regulated or higher (246):
ABCA8, ABCD3, ACADM, ACAT1, ACAT2, ACSL5, ACTR6, ADAM9, ADD3, ADGRG6, ADH5, ADI1, ADIRF, ADK, AGA, AGR2, AGT, AKR7A2, AKR7A3, ALCAM, ANXA6, ARHGAP29, ARL3, ASF1A, ATF1,
ATRAID, BARD1, BCHE, BGN, BMI1, BRCA1, C1QBP, C7, CAPZA2, CCDC47, CCND2, CCNF, CD302, CD320, CDC20, CDC7, CDKN3, CEBPD, CENPX, CETN3, CHEK2, CKLF, CLCA1, CNN3, COA3,
COL3A1, COMMD8, COPS4, CPVL, CRELD2, CRISPLD2, CRYL1, CTNNAL1, CXCL12, CXCL14, DCK, DCPH1, DCXR, DDAH1, DEFA5, DIP2C, DIRAS3, DLGAP5, DLK1, DMBT1, DNASE1L3, DPYSL2, EAF2, EAPP, ECI2,
EFEMP1, EFHD1, ELOVL6, ERLIN2, ESD, FABP1, FAM162A, FASN, FBXO3, FBXO5, FERMT2, FGFR3, FGFR4, FKBP3, FRZB, FST, FSTL1, G3BP1, GALNT1, GEM, GGCT, GGH, GLUD1, GNG10, GPM6A,
GSTA4, GSTM3, GSTO1, GTF2H5, HADH, HERPUD1, HIGD1A, HMGB3, HMGCR, HMMR, HNMT, HOPX, HS2ST1, HSDL2, HTRA1, ICAM2, IGFBP4, IGFBP5, INTS6, ITGAE, ITGB3BP, JCHAIN, KCNE4, KDELR2, LAGE3,
LAMP5, LBR, LHFPL6, LIPA, LRRC17, LSM2, LSM5, LSM6, LST1, LYPLA1, LYRM1, MAD2L1, MANF, MARCKSL1, MNAT1, MOCS2, MRPL12, MXRA7, MXRA8, MYBL1, MYRIP, NAT1, NBL1, NDN, NDUFB5,
NEIL3, NR2F1, NR2F2, NRP1, NSL1, NSMF, NUTF2, OSBPL8, PAH, PBLD, PDGFRA, PDIA3, PDLIM3, PENK, PHLDA1, PHTF2, PID1, PLAAT4, PLAT, PLN, PLPBP, PLPPR1, PLS3, PLSCR4, POLB,
POLE2, PPA2, PPP2R3C, PPP3CB, PRDX3, PRDX4, PRKACB, PRKCA, PRKD3, PSMD10, PSMD4, PTCH1, PTTG1, PTX3, PURA, RCN2, REG3A, RGS4, RNF167, RPA3, RRAS2, S100P, SAR1B, SATB2, SCAND1,
SCML1, SDF2L1, SDHD, SEC23A, SELENOF, SHLD2, SKP1, SLC25A15, SMS, SMYD3, SNRPG, SPARC, SPARCL1, SPC25, SPINK1, SPRED2, SRGN, SRPX, SSX2IP, SUCLG2, SURF1, TARDBP, TBPL1, TCEAL1, TCF21,
TEX30, TFF3, TFPI, THYN1, TIMM8B, TMEM106C, TMEM14A, TMEM38B, TMEM50B, TMT1A, TMX1, TOB1, TSNAX, TSPAN7, TXNDC9, UGT2B15, VCAM1, VRK1, WASHC3, ZBTB18, ZCCHC24

Down-regulated or lower (247):
ABCC1 ABLIM1 ACSL1 ADA ADAM10 ADM AGAP1 AHNAK2 AIM2 AKR1B1 ALDH7A1 ANXA3 ASNS ASS1 ATF3 AUTS2 AZGP1 BEX4 BHLHE41 BTG2 C5AR1 CA2 CAPNS1 CARMIL1 CAV2
CCDC86 CCN3 CCR7 CD14 CD40 CD55 CDA CDC37 CDIPT CDKN1A CHAC1 CHI3L1 CHST1 CLDN4 COG7 COL4A2 COPA CRABP2 CSGALNACT1 CSK CSTA CTSS CUX1 CXCL10 CXCL5
CXCL8 CYB5R2 CYP4B1 DCLK1 DDX21 DNAJB2 DNAJC2 DOCK9 DSP DUSP4 EGFL6 EIF3A EIF4H ELF4 ELL2 ENPP2 EPB41L3 ESYT1 ETHE1 ETS2 EYA2 FBN2 FIS1 FKBP4 FLRT3
FOLR1 FOSL2 FXYD5 GAB2 GABRE GALNT12 GALNT14 GALNT7 GPC4 GPR87 GRIA2 GSTP1 HACD1 HECA HK2 HLA-B HLA-C HLA-DQA1 HLA-F HMOX1 HSPA1A HSPA6 HSPB1 IER5 IFIT3
IGF2R IGLL1 IL32 INPP4B IRS2 ITGA3 JUNB KCNK3 KLF5 KLF6 KLK11 KRT14 KRT16 KRT17 KRT6A KRT7 KYNU L1CAM LAMA3 LAMB3 LAMC2 LAMP3 LDLRAP1 LEF1 LIMK2
LONP1 LYPD3 MAGEA4 MAP7 MAP7D1 MAPKAPK2 MGLL MLXIP MNDA MVP MX1 MYC MYO6 NBEA NCF2 NDRG1 NEFH NELL2 NFKBIA NIT1 NR4A2 OAS3 OPHN1 ORC1 P4HA2
PARP12 PDZK1IP1 PEA15 PERP PFKP PGGHG PHIP PLA2G4C PLCB4 PLIN3 PLXNB2 PLXND1 PNMA8A POLR3E PON3 PPFIBP2 PPL PPOX PPP1R15A PRSS21 PRSS8 PTGS2 RABEP2 RASA4 RBMS1
RELB RGCC RPL10 RSL1D1 RSRC2 RTN4 RUNX3 S100A2 S100A8 S100A9 SCD5 SCGB1A1 SCGB2A1 SEMA3C SERPINB3 SERPINB4 SERPINB5 SHC1 SLC1A3 SLC2A1 SLC31A2 SLC7A7 SLPI SOD2 SOX11
SPAG6 SPRR1B SSBP2 STAM STAT6 STK26 STMN2 STX1A STX4 SULT1A1 TACSTD2 TARBP1 TENT5A TFAP2C TFRC TGFA TGFBI TGM2 TLK2 TMEM45A TNFRSF21 TNFSF10 TNIP1 TPM2 TRAF3IP2
TRIB3 TRIM29 TRIM44 TRIP6 TUBA4A TUFT1 TWIST1 TYMP UBXN7 UFC1 VAMP1 VLDLR VPS37B WDR7 XK YBX3 ZFAND5 ZKSCAN1 ZMAT3 ZNF331 ZNF394 ZNF750
